Gene list: BRD-K27406233
Species: Homo sapiens
Database: Harmonizome dataset LINCS L1000 CMAP Chemical Perturbation Consensus Signatures
Set type: small molecule perturbation
Association: gene-small molecule associations by differential expression of gene following small molecule perturbation
Measurement: gene expression by L1000 assay

Increased expression (271):
ZNF133 GATAD1 IKBKB SAV1 SAP30 TFCP2L1 TSGA10 MCF2L MALT1 TRAPPC10 PPP1R3C VPS54 TASOR2 PAXBP1 E2F5 NEDD4L VANGL1 IRS2 FAM149A PMS1 ORC2 PEX7 TRAF3 DZANK1 ZNF43
PWP2 UPF3A STARD7 PPP2R3A NPEPPS KHNYN LDHB EHF UGP2 PPFIBP2 ME3 ACVR2B ZNF273 SLC23A2 SETD5 STAM2 LOC155060 NAXD NINL LOX HLCS FOXC1 PACRG VPS13D PARD3
EEF1AKMT3 CLN3 AKAP9 PSD3 AGBL2 TTLL3 STK24 BRWD1 CUL4A ZNF623 TERF2 MIEF1 SRI DLG5 ZNF7 DCLRE1C UGGT2 L3MBTL1 ALOX5 SEC24B PDE8A SMC4 LRRC1 NPC1 RBM47
DIP2C TESMIN ZNF74 RAB9A DCAF10 RMND1 STX16 MDN1 ARSD SSH1 FOXG1 NCAN KLHL3 CAB39L MCM3AP PLEKHS1 IQCK IRF5 GPR132 TRIM66 WDR91 STEAP3 CREBZF PYGL PDIA5
TFB1M REPS1 CLMN EIF3F USP24 FCER2 CEP350 NOTCH2NLA POLR3E ADCY6 LTF SIPA1L1 ATP2C2 CPLANE1 FOXJ1 ZNF23 PCID2 MERTK PLCE1 PHLPP1 TACC2 EIF4ENIF1 PILRB TMEM231 GSPT2
ZNF239 DCPH1 TCP1 CLEC16A BCAR3 NUP205 TFDP1 DZIP1 ARHGAP12 TDRD3 RIPK2 RRP1B SLC27A6 NOTCH2 IPO5 EGFR MYB ZNF33B CEP68 LPXN ZBBX GBE1 TRAK1 TMBIM1 PIKFYVE
GCLM ALDH5A1 SETD6 TCFL5 CCNO ACTR3B POLI ZNF334 CCNT2 OSBPL11 LTBP1 CDC14B VPS26C KLHL12 PTBP3 CLDN8 PURA NT5C2 ALDH18A1 SETDB1 KRIT1 PATJ GGA2 INPP1 GMPR2
FRMD4A BCR RAPGEF2 KIF16B CATSPERB PEX1 NT5E DNAI1 SNX5 EPS8L1 TMEM47 PLAAT2 IQCE NR3C2 SLC7A1 TBL2 ZBTB16 NDRG2 NFX1 PDE9A ADNP RAB27A CPSF4 PTPN3 TRIP11
NUDT13 NBPF10 GRAMD2B MYO10 PAXIP1 PTPRF ELAVL1 MAP2K1 ERO1A GOLGA4 LRRC23 RPL27A TASOR SCMH1 GABRP MAVS SYNE3 RNF111 TMEM248 NSUN6 METTL3 NEIL1 RUFY3 TSPYL5 INPP4A
IGFBP3 COX5A DOCK9 ZSCAN31 NCOA1 PRRX1 INSL4 KRT15 ASF1A LRIG1 SLC22A5 ZNF85 ERCC3 CAAP1 WDR59 FERMT1 TAOK3 PALB2 IDE CROT NAV2 GTF2I ZNF107 PDK4 RPS4X
KANK1 AUTS2 ASPH ARHGEF9 SCAF8 LALBA PDE10A CLCA4 FAT1 TBC1D8B TDRD12 SF3B4 MTCL2 PALS1 TOP2B HAS2 ELOVL5 DUS4L PRKD3 ANAPC1 HDGFL3

Decreased expression (260):
TIMM22, GRPR, ASCC3, LGALS8, DCC, SMTN, MICU1, REEP1, SSX7, PTPN1, PKD2L2, TXNL4B, VNN2, SUPT4H1, GDI1, NALF1, TBC1D29P, SLC25A11, JUNB, NES, APBA1, PTBP2, PACC1, ADH5, NPC1L1,
ATG3, PARK7, H2BC14, NEFH, SIRT2, FOXF1, ALOXE3, PCDH12, MYL6, ZNF154, ST8SIA3, ABLIM3, ACTA1, ASCL3, SDF2, RAB7A, TENM3, GSK3A, SDC3, TFAP2A, VWA1, ABHD10, SEM1, LY6G6C, ISL1,
CNR2, DUSP6, CYP1A1, EMC6, DLX2, PMFBP1, DNAJC8, UBB, GNB1, PLXND1, NELL1, XPNPEP2, ACTC1, ALG3, TLL2, INSL3, MPZ, CHODL, E2F1, DMPK, ADM2, CYTH4, ADGRA2, DES, HOXC13,
GTF2A1, PIMREG, GSK3B, RELB, HSD17B8, H2AZ1, SPCS3, LIMS2, TPM3, KCNMB2, INO80D, LMAN1L, HOXC11, EFCC1, GPR3, DCHS1, ANKRD49, AGRN, NUDT7, TTC1, KCNJ10, U2AF2, NR0B2, RYBP, MRPL22,
DNAJB14, TINAGL1, CTNNA3, PIPOX, KDM6B, SHBG, PSMC3IP, SMYD3, IER2, COPS3, HOXD1, GABRA2, IFNA4, COL18A1, CCL16, SZRD1, H3-4, SEZ6L, HNRNPA0, C1orf50, PSMC5, METTL16, NUCB1, CSHL1, DVL2,
CLEC1A, LAMC3, FSCN3, CMA1, FXR2, TTTY15, UTS2, MCAM, HYAL2, POU1F1, LRIT1, TK1, SLC2A4RG, SPRY4, PRPH2, FGF23, TIE1, PRR34, STMN1, MMRN2, MTRR, CNTNAP2, OTC, PEX5L, MYEF2,
NPVF, DDX6, DRD2, TMEM176A, FLNC, TAGLN3, NDUFS6, BMP8B, ATPAF2, ACKR5, VNN1, LMTK1, GLP2R, IFNA14, SELENOW, VAMP3, PCDH7, HSD11B1, ARPC2, ITGB1BP2, SECTM1, CYSLTR1, ATP5ME, GRM7, TAX1BP3,
IFNA21, FCGR3B, LDB1, FARS2, IL1B, POPDC2, AURKAIP1, EPHA7, RGS3, CEND1, SLC16A7, RTN2, CPA2, H3C1, LYPLA2, HMGCL, SLC17A6, HCRT, LAPTM4A, NRG1, CLCN1, H2BC11, ETNK2, SOX15, PSMB2,
MGMT, COL6A2, COMMD9, NEUROD4, RNF126P1, ANKRD40, ROBO4, IRX4, NR4A1, CASQ2, GRIK1, F10, JUP, SNX4, SPSB3, HSPA1A, BCL3, HRC, IFITM2, DNPEP, ARR3, HIVEP3, KCNH2, MRPS22, OPRD1,
APOBEC2, H2BC21, VAMP1, KCNMB4, CRABP2, GZMM, FKBP2, ALDH1A3, MYL12B, RAD51, SLC17A1, CKM, TSHZ2, CORO1B, NCAPG, PPP3R1, BTNL3, SDF4, STAB2, TRIAP1, DISC1, STK10, ELAC2, NNAT, PTMA,
NRBP1, OR1D2, DRG2, KBTBD2, PEX14, PHF24, CNOT2, H2BC9, CD6, NCDN
